Gene set: JAK2_activemutant_72_GSE21842
Species: Homo sapiens
Database: Enrichr library Kinase Perturbations from GEO
Study: GSE21842
Set type: genes differentially expressed after knockdown, knockout, mutation or overexpression of the named gene
Resource: http://www.ncbi.nlm.nih.gov/geo/

Up-regulated or higher (300):
ABCC12, ACOT8, ACTG1, ADAM20, ADAM23, ADAMTS5, ADAMTSL1, ADCY5, ADGRA1, ADGRL3, ADI1, AGK, ALDH1A3, ALG9, ANKRD28, ARG2, ARMC10, ARPC3, ASB4, ATF4, ATG4A, ATOH7, ATP6V0E1, B2M, B3GALT5,
BLOC1S6, BMP2K, BNIP2, BRI3, C12orf43, C16orf95, CA10, CABP2, CACNA1B, CALB1, CBR3, CCDC167, CCDC180, CCKBR, CCL13, CCL24, CCNG1, CCNQ, CCR8, CCT2, CCT5, CD70, CDC42SE1, CDH5, CDPF1,
CEP295NL, CERS3, CHAF1B, CHMP7, CHRNA3, CLDN1, CLDN23, CLYBL, CNN1, CNTN2, CNTNAP4, COPG2, COPS8, COPS9, CORO1C, CRCP, CXCR3, CYFIP1, DAB1, DAZAP2, DCDC2, DCX, DDX20, DHX35, DLGAP1,
DMAC1, DMBX1, DNAJC2, DNM2, DNM3, DNMT3L, DTNA, EIF2S2, EIF3M, ELFN2, EPN2, ERN2, EXOC6, FABP9, FAM32A, FAM3B, FAU, FECH, FH, FTSJ1, FUNDC2, G3BP1, GALNT1, GALNT6, GBX1,
GINM1, GLRX2, GRB2, GTF2A2, HARS2, HMX3, HNRNPF, HOXC5, HUNK, HYDIN, IDO2, IGSF23, INHBE, INPP5J, INSL5, ITPR2, IZUMO3, JPH2, KCNG4, KCNH3, KCNIP2, KCNJ5, KCNJ6, KCNT1, KCTD2,
KDM1A, KHK, KLF17, KLHDC3, KLHDC4, KLHL18, KLK10, KRT31, LGALS9B, LLPH, LMTK1, LPCAT2, LRRC72, LRRN2, LRRTM3, LYVE1, MAP3K6, MAPK8IP2, MARCHF4, MARK1, MCTS1, MELTF, METRNL, METTL25, MINPP1,
MMD2, MOCS3, MRPS30, MTPAP, MUSK, MYOD1, NDST1, NDUFS1, NELFB, NFS1, NFYC, NLGN1, NLRC5, NLRP4, NMI, NR1H2, NR5A1, NRN1, NT5E, NTN4, NUPR2, NXNL1, OARD1, ODF1, OPRL1,
OPTC, OR10J5, OSBP2, PAOX, PATL2, PDK3, PDXDC1, PEBP1, PENK, PEX7, PHF8, PICK1, PIGR, PIK3AP1, PISD, PITRM1, PITX1, PKIB, PLB1, PLCB1, PLSCR3, POFUT3, POLR1D, POLR2C, POLR2E,
PPP1R12C, PPP2R3C, PRKAG1, PRPF19, PSMA2, PSMA4, PSMB11, RAD23A, RAD51D, RBM22, RBM43, RBPJL, ROBO3, ROPN1, RP9, RPAIN, RPL17, RRH, RS1, RTF2, RTN4RL1, SCN7A, SCYL2, SEMA5B, SEPTIN3,
SH3BGRL3, SH3RF3, SIM2, SIRPA, SLAMF6, SLC12A8, SLC22A3, SLC22A6, SLC25A4, SLC26A5, SLC51B, SNRNP70, SNX1, SNX21, SOX10, SOX17, SPMIP6, SPSB3, SRPK3, SRPX2, SSMEM1, ST8SIA6, STAP1, STAT5A, STK32C,
STXBP5L, SYNGR3, SYT17, TAF13, TAF1B, TAGLN, TBATA, TCP1, TECR, TEKT4, TFAP2E, TFRC, TGM3, TIGD2, TINAG, TLCD3B, TLX3, TMC1, TMED9, TMEM132E, TMEM200C, TMEM210, TMEM9, TOR1AIP1, TP53I13,
TRAF7, TRAPPC2, TRIM16, TRIM26, TRPC7, TSGA13, TTC22, TUBA4A, TUBB4B, UBAC1, UCN2, UCP3, UGT3A1, UPF3A, VDAC2, VPS18, VRK1, VRK2, VTN, WDR37, WTAP, ZAP70, ZBTB7B, ZDHHC7, ZNF385A

Down-regulated or lower (300):
ABHD14A, ABHD17B, ACBD3, ACLY, ACSL5, ADAM2, ADGRL4, ADISSP, AEBP2, AKAP13, AKR1D1, ANKFY1, ANKRD10, ANKRD26, ANKRD44, ARCN1, ATXN7, AZI2, B4GALNT2, BAHD1, BCAM, BCR, BICRA, BRD7, BRWD1,
BRWD3, BTBD1, BTBD7, C2CD5, CCDC88A, CCDC93, CCM2L, CD34, CDC50A, CEMIP2, CEP295, CEP57L1, CFAP119, CFL1, CHD8, CHFR, CHKA, CHTF8, CLNS1A, CLPS, CNIH4, CNOT10, CNOT2, COLEC10, COMMD10,
CORO2B, COX14, CPSF7, CSNK2A2, CTIF, CTSD, DAB2IP, DAPP1, DBI, DDA1, DDAH1, DDX55, DGUOK, DHRS7B, DPY19L3, EDEM2, EMP3, ENTPD4, EPB41, EPB41L5, ERAS, ERGIC3, EXTL3, FAM124B, FAM168A,
FAM184A, FBXL14, FBXW11, FGFBP3, FIS1, FLRT1, FTL, GCFC2, GLTP, GNAQ, GOLGA4, GPHA2, GPX7, GSK3B, HEATR5A, HELZ, HIGD2A, HIVEP3, HSP90AB1, IK, IMPA1, INO80D, INTS4, ITM2B, ITPKB,
ITSN2, KANK2, KAT6A, KCTD10, KCTD18, KCTD3, KIAA0232, KLHL7, LAPTM4B, LCOR, LEMD3, LMAN2L, LRRK1, LRRTM2, LURAP1L, MAN1A2, MAP2K5, MBD6, MDFIC, MED28, MEF2A, MFHAS1, MID1IP1, MIX23, MKLN1,
MLLT10, MMADHC, MOB3A, MORC3, MPP7, MSH6, MTFMT, MTMR4, MYCBP2, MYH9, MYO1H, NAA35, NAV2, NDFIP1, NEB, NEK1, NFIB, NFIC, NFXL1, NOA1, NPRL2, NSF, NTNG2, NXNL2, OSBPL9,
PAFAH1B1, PAK2, PANK2, PDZK1, PEX13, PGRMC1, PGRMC2, PHACTR2, PHF20L1, PHF3, PHLPP1, PJA1, PKIG, PKP2, PLCB4, PNN, POGLUT3, POLE4, POMP, POP4, PPP1R3A, PPP1R3B, PPP2R2A, PPT2, PRDM2,
PRKACB, PRKAR1A, PRKCB, PRKD3, PSENEN, PTEN, PTPDC1, RAB14, RAB2A, RALB, RAP1GDS1, RBM26, REEP5, REG3A, RHOF, RIF1, RMI1, RNF187, RNF216, ROCK2, RPL11, RPL19, RPL21, RPL22, RPL26,
RPL27A, RPL28, RPL4, RPL6, RPL7, RPL7L1, RPLP2, RPS11, RPS12, RPS14, RPS15, RPS19, RPS21, RPS23, RPS29, RPS5, RRAGC, SBF2, SBNO2, SCAMP2, SCOC, SEC22B, SEC61A2, SELENOW, SEM1,
SEPTIN6, SH2B1, SIKE1, SLC10A7, SLC18B1, SLC25A51, SLC29A3, SLC30A7, SLC35E1, SLC45A4, SLK, SMARCD2, SMG6, SNX16, SNX8, SRP14, SS18, SSBP2, ST6GALNAC6, STK4, STMN1, STX19, SUCLG1, SUSD5, SYK,
SYNRG, SYPL1, TAOK2, TBC1D10B, TBK1, TGFBRAP1, TIAL1, TMEM101, TMEM168, TMEM170B, TMEM176A, TMEM185A, TMEM67, TMPRSS13, TMTC2, TNFAIP8, TOMM34, TPT1, TRIP12, TSHZ1, TSPAN6, TTPAL, TUBGCP3, TUBGCP5, UBE2Q1,
UBXN4, UFD1, UFM1, UQCC1, URGCP, USP46, USP7, VPS35, VPS37A, WASHC3, WFDC2, WHRN, XBP1, XTBD1, YLPM1, ZC3H11A, ZCCHC24, ZCWPW2, ZDHHC18, ZEB1, ZFAND6, ZMYND8, ZNF644, ZNF664, ZNF687
